# GSE128688 0 V 1 IBRUTINIB HUMAN

Organism: Homo sapiens
Source: Enrichr library RummaGEO DrugPerturbations 2025
Set type: genes differentially expressed after treatment with a drug or compound
Resource: https://rummageo.com/

Up-regulated or higher (18):
- ABAT (4-aminobutyrate aminotransferase)
- ADAM33 (ADAM metallopeptidase domain 33)
- ADGRD1 (adhesion G protein-coupled receptor D1)
- ART3 (ADP-ribosyltransferase 3 (inactive))
- ATP1A2 (ATPase Na+/K+ transporting subunit alpha 2)
- C1S (complement C1s)
- CRTAP (cartilage associated protein)
- FAM110A (family with sequence similarity 110 member A)
- FOXS1 (forkhead box S1)
- GK3 (glycerol kinase 3)
- HEY1 (hes related family bHLH transcription factor with YRPW motif 1)
- KCNIP2 (potassium voltage-gated channel interacting protein 2)
- LASP1NB (LASP1 neighbor)
- PI15 (peptidase inhibitor 15)
- PITX2 (paired like homeodomain 2)
- RASSF3 (Ras association domain family member 3)
- TSPAN7 (tetraspanin 7)
- TSPEAR (thrombospondin type laminin G domain and EAR repeats)

Down-regulated or lower (47):
- TUBB3 (tubulin beta 3 class III)
- RPRD1B (regulation of nuclear pre-mRNA domain containing 1B)
- MPG (N-methylpurine DNA glycosylase)
- BACH2 (BACH transcriptional regulator 2)
- MTCL1 (microtubule crosslinking factor 1)
- LPL (lipoprotein lipase)
- KCTD10 (potassium channel tetramerization domain containing 10)
- ACTN1 (actinin alpha 1)
- IRS2 (insulin receptor substrate 2)
- DUSP12 (dual specificity phosphatase 12)
- PHLDB2 (pleckstrin homology like domain family B member 2)
- ETV4 (ETS variant transcription factor 4)
- PPY (pancreatic polypeptide)
- EGR1 (early growth response 1)
- POM121 (POM121 transmembrane nucleoporin)
- MFSD2A (MFSD2 lysolipid transporter A, lysophospholipid)
- LOXL4 (lysyl oxidase like 4)
- PAGE2B (PAGE family member 2B)
- SLC25A23 (solute carrier family 25 member 23)
- SOX9 (SRY-box transcription factor 9)
- ST3GAL1 (ST3 beta-galactoside alpha-2,3-sialyltransferase 1)
- ADAMTS1 (ADAM metallopeptidase with thrombospondin type 1 motif 1)
- HNRNPH1 (heterogeneous nuclear ribonucleoprotein H1)
- KLF6 (KLF transcription factor 6)
- MELTF (melanotransferrin)
- PRKCA (protein kinase C alpha)
- PDE10A (phosphodiesterase 10A)
- PROSER2 (proline and serine rich 2)
- ASTL (astacin like metalloendopeptidase)
- PIK3R1 (phosphoinositide-3-kinase regulatory subunit 1)
- VSIR (V-set immunoregulatory receptor)
- CACNA1E (calcium voltage-gated channel subunit alpha1 E)
- RARB (retinoic acid receptor beta)
- GRK1 (G protein-coupled receptor kinase 1)
- JPH1 (junctophilin 1)
- KRT8 (keratin 8)
- MCL1 (MCL1 apoptosis regulator, BCL2 family member)
- PDLIM1 (PDZ and LIM domain 1)
- KCNMB1 (potassium calcium-activated channel subfamily M regulatory beta subunit 1)
- TMEM43 (transmembrane protein 43)
- PPFIBP1 (PPFIB scaffold protein 1)
- ETV1 (ETS variant transcription factor 1)
- ETV5 (ETS variant transcription factor 5)
- DUSP6 (dual specificity phosphatase 6)
- ATF3 (activating transcription factor 3)
- TUBB2B (tubulin beta 2B class IIb)
- GATAD2A (GATA zinc finger domain containing 2A)

Study: GSE128688
